Lin28A Binds Meiotic Germ GSE134033 1
Mus musculus, Enrichr library RNAseq Automatic GEO Signatures Mouse

Study: GSE134033
Set type: genes differentially expressed between conditions of a GEO RNA-seq study

Up-regulated or higher (250):
TCTE3, Rps27l, Macrod2, Spo11, Tma7, Gm16441, Prg4, mt-Nd3, Ccdc122, Gm14644, Cep83, Baz1a, Stk38l, Glo1-ps, Rsph10b, Mphosph8, Bub1, Gm20517, Adad1, Gm4617, 1700028K03Rik, Dnah12, Msh5, Magec2, Heatr5b,
Ppp3cc, Coq5, Spef2, Akap12, Dmrtc1c1, Xlr, Boll, Fsip2, Mageb17-ps, Magea8, Ooep, Zng1, Ncmap, Spryd7, Hfm1, Agmo, Lsm7, mt-Nd4l, Dcaf8l, Kash5, Trim52, Rnf17, Gm4911, Hormad1, Dmrtc2,
Pdpn, Abca5, Gm6215, Man2b2, Trpd52l3, Gm45194, Gal3st1, Prelid3a, Ndufs5, S2bpcox16, Cdkl2, Inca1, Or5m3b, Hmgn2, Gm3883, Ahnak2, Gm16270, Brdt, Gm12070, Prdm9, Aph1b, Smc4, Hsf3, Dnaaf11, Gm6207,
Hormad2, Celf6, Atf7ip2, Prss42, Tesmin, Tmem107, Focad, Pcsk1n, Galnt17, Spata22, Magea5, Ccdc28a, Lrr1, Gm10357, Cyct, Lrpap1, Dynlt2a2, Synj1, Fmr1nb, Ly6k, Sncb, Meiob, Zfp593os, Ube2t, Ccnb3,
Fnip1, Rad21l, Gm37108, Mrpl23-ps1, Mpc1, Id2, Sdk1, Fbxo47, Prss50, Stk31, Zfp541, Mims2, Cers3, Ppil6, Bloc1s2, Tex101, Fggy, Slc68a2, Ankrd31, Cd83, Selenbp2, Zfyve19, Phyhipl, Tc2n, Gm1140,
Slfn2, Terb1, Ccdc172, Gm2223, Cldn34b1, Brip1, Gm13736, Epcam, Dip2c, Prss41, Cst3, Sycp3, H2-D1, Spdya, Pbx3, Magea9, Dcaf6, Taf1b, Sgsm3, Txndc16, Gm43302, Srbd1, Hsf2bp, Elavl2, Sycp1,
Ppm1m, Gm6038, Kdm4d, Magea4, Dpep2, Supt20-ps, Gm7658, Tm9sf5, STRA13, Fbn2, Pigp, Scg3, Ccl21d, Spata31d1e, Stxbp5l, Nipbl, Taf4b, Gm650, Fam90a1b, Cntd1, Pax8, Iho1, CR974586.6, Brme1, Ttll13,
Nrn1l, D6Ertd527e, Tll2, Magea6, Dmc1, Ndufa1, Iqcb1, Scara5, Sfn, Topaz1, Gm6055, Yipf2, Il1r2, Dmrtc1c2, Tex12, H2bw2, Pigf, Hmga1b, Dpep3, Erhrt-ps, Ccdc181, Crebrf, Dop1a, Gm5879, Ccp110,
Sycp2, Zcwpw1, Ric3, Efcab5, Fbxo15, Usp9y, Magea14, Nudt19, Hspa5, Zcwpw2, Vti1b, GM43337, Eaf2, Magea2, Tmsb15b1, 1700020N01Rik, Poln, Tsga10, Cyb5r4, Larp1b, Gm8730, Ccnb1ip1, Enoph1, Gm10420, Ugt8a,
4930524B15Rik, Cyld, Ribc1, Ahcyl, Rad51ap2, Recql, Esco2, Syce3, Setx, Terb2, H2-T7, Drc3, Col28a1, Gm14692, H2-Ab1, Acp7, Cdkn3, Gm8334, Ift122, Acss2, Gml2, Lgr6, Prss48, Atr, Oacyl

Down-regulated or lower (250):
4930486L24Rik, 6330549D23Rik, Abcb5, Abcc9, Actn1, Acvrl1, Adamts16, Adamts20, Adamts1, Adamts7, Adamtsl2, Adcy5, Adcy6, Adcyap1r1, Adora2a, Aebp1, Afap1, Ahcy, AI464131, Akap5, Akna, Aldh1a2, Anxa11, Arhgef4, Armcx3,
Arpin, Atp8b1, BC002163, BC067074, Bckdhb, Bmper, Bmyc, C1qtnf9, C1rb, Cacna1g, Cacna2d1, Cald1, Cbln2, Cbln4, Ccdc102a, Ccn4, Cd74, Cdh11, Chmp4c, Ckb, Cnga3, Col25a1, Col4a1, Col4a3, Col6a2,
Colgalt2, Coq2, Cpt1c, Csdc2, Cst8, Ctif, Ctnna3, Cuedc1, Cx3cl1, Cxxc4, D630003M21Rik, Dchs1, Dennd1c, Dera, Dhrs11, Dpysl2, Dsc2, Dzip1l, Eda2r, Ednra, Elovl6, Emilin1, Eng, Eogt, Fas,
Fgf1, Flna, Frem1, Frk, Frzb, Gask1a, Gli1, Gm10163, Gm10182, GM10434, Gm11868, Gm12138, Gm13071, Gm13841, Gm14288, Gm14305, Gm14391, Gm14410, Gm14584, Gm15446, Gm21451, Gm26920, Gm27021, Gm28551, Gm42878,
Gm4294, Gm4353, Gm4735, Gm5898, Gm6166, Gm8210, Gpr153, Grap2, Hapln1, Hdac1-ps, Heyl, Hif3a, Hmgn2-ps, Homer3, Hsd17b1, Igfn1, Igsf21, Il18r1, Impdh1, Inpp1, Islr, Itga6, Itgav, Jakmip2, Kcnb2,
Kcnj3, Kcnk1, Kcnq4, Mpp1, Klhl9, Krt24, Ky, L3mbtl1, Lama4, Large2, Lgi2, Lin28a, Lin7a, Loxl1, Lrp4, Lrrn3, Mab21l3, Map2, Marveld2, Masp1, Meox2, Mri1, Mro, Mrpl23, Mxra8,
Mybpc3, Mybphl, Myh9, Myl4, Myo5a, Nde1, Nfia, Nfib, Ngfr, Nin, Cnp, Nuak1, Nwd1, P4ha2, Palm3, Paqr6, Parp16, Pax2, Pcdhga3, Pcdhga6, Pde5a, Pde6a, Pde6b, Pdgfrb, Pdlim3,
Phex, Phldb2, Piezo1, Plagl1, Plxna4, Pnma8c, Mbp, Prrx1, Ptch1, Rab27b, Rbfox1, Rbms1, Rcsd1, Ripor2, Rpl14-ps1, Sall2, Scarf2, Scn1a, Sco2, Sema3a, Sgip1, Spp1, Sgpp2, Sh3pxd2a, Skint4,
Slc15a2, Slc26a5, Slc40a1, Slc46a3, Smoc1, Smtn, Sox7, Spsb4, Srpk3, St8sia1, Stap1, Stk32a, Synpo, Syt2, Sytl1, Tbc1d9, Tbx2, Tcof1, Tead1, Tekt1, Tesc, Tet2, Tgfb1i1, Thbs2, Tlcd3a,
Tmem132d, Tmem164, Tpbg, Trps1, Trub1, Tspan32, Unc5c, Vav3, Vgll3, Vmn2r-ps21, Vstm2b, Wls, Wnt4, Zbed6, Zdhhc8, Zfp125, Zfp57, Zfp773, Zfp791, Zfp949, Zfp968, Zfp968-ps, Zfp970, Zfp972, Zfp987
